Organism: Homo sapiens
Source: Harmonizome dataset Tahoe Therapeutics Tahoe 100M Perturbation Atlas
Set type: drug perturbation
Association: gene-drug perturbation associations by differential expression of gene following drug perturbation
Measurement: gene expression by RNA-seq

Increased expression (100):
VIM, SCD, LOXL2, HSP90AB1, EEF2, TMSB4X, SLC38A2, AHNAK2, MYH9, PYGL, MACF1, PPP1R15A, PLIN2, LDHA, PABPC1, DOCK11, MBNL2, EPHA4, CALR, HDAC9, KRT18, DYNC1H1, ITGB4, MYOF, DLG1,
MYC, GNPDA1, PLEC, PLK2, RNF213, ITPR3, PTPRF, EEF1G, SERPINB9, LASP1, CANX, FLNA, RGS4, EFNA5, EGFR, APP, HDLBP, FLNB, SOX9, APLP2, FNBP4, ANXA2, JUN, PPFIA4, RAP2B,
CEP250, CD109, MCL1, HNRNPA1, OGA, DDIT4, VCL, KLF6, PODXL, ACTN4, SMAD3, GYS1, AEBP2, SOD2, DIP2C, KCNMA1, DTX3L, NDRG1, STK17A, AGAP1, PIEZO1, MYO18A, KIRREL1, FHIP1A, IGF1R,
CRKL, ZMIZ1, SPTAN1, ENO2, UBE2E3, SEC61A1, BEGAIN, TBC1D9B, TRERF1, LPP, CSMD3, INF2, MTCL1, EPHA2, DCTN1, INTS6, ABR, MAPT, ITGA3, TSC22D1, GANAB, CLIP2, KDM4B, ARHGEF2, PPP1R18

Decreased expression (100):
GAPDH, MT2A, RPS6, TP63, POTEF, TM4SF1, KMT2E, TXNRD1, RPS19, HLA-B, RPS8, RPL35A, TPT1, TMSB10, RPL36, RPLP2, PTMA, KTN1, HSP90B1, MT1E, SMURF2, USP34, NUCKS1, RPL38, RPL37A,
WSB1, RPL26, RPS23, PTPN12, RPL28, FTL, RPS2, RPL31, RPL23, MT1X, SRGN, ZFAND3, RPS29, HSPA5, FAF1, RPS13, ITGB1, S100A9, ASAP1, NAMPT, HSPA9, RPL12, SRPK2, RPLP1, RPL34,
RPS21, ZMYND8, SERPINE1, RPS15, RPL36A, JMJD1C, WARS1, MARK3, RPS10, RPS12, MAP1LC3B, RTN4, ACTG1, GCLM, RPL37, YBX3, MATR3, TBL1XR1, TMEM41B, IGF2BP3, DPYD, PRRC2C, PNISR, PRKRIP1, RPL8,
B2M, RPL32, RPL35, PSD3, RPL17-C18orf32, VMP1, DDX60L, ZEB1, KPNB1, KPNA4, ACTR2, SPAG9, RPS27, CLTC, RPL7A, SMC4, ARID4B, FBXO11, FUS, LUC7L3, PFN1, GARS1, AP2B1, IMMP2L, EIF5B

Gene list: Carbamazepine_MIA PaCa-2
Carbamazepine perturbation in MIA PaCa-2 cell line (Tahoe Therapeutics)
